Gene list: CPC009 MCF7 6H-BRD-A11087911-10.0
Species: Homo sapiens
Database: Enrichr library LINCS L1000 Chem Pert
Set type: genes differentially expressed after treatment with a drug or compound
Resource: https://clue.io/

Up-regulated or higher (53):
KIF15, OLFML1, PPP2R5A, ASS1, ADCK2, ERG, PDIA6, PNP, TJP1, RAD50, TALDO1, AMDHD2, FRS2, CNPPD1, IGFBP2, C2CD2L, P4HA2, GGA2, BHMT2, ADSL, CTSB, VPS26C, WIPI1, NOP14-AS1, SNAP25,
EIF2B3, ZZEF1, OGT, EI24, CDC42BPA, ALG12, LRFN4, AMACR, MAPKBP1, AKR1B1, DYRK2, ARL4C, TAF1A, BNIP3L, BLMH, AURKA, DHTKD1, TEAD3, APRT, KIF18B, DAP, BAX, IGFBP1, ELP3, DBH,
ARID1A, CRY2, CDC14A

Down-regulated or lower (97):
- AAGAB (alpha and gamma adaptin binding protein)
- ACTR2 (actin related protein 2)
- ADCY2 (adenylate cyclase 2)
- ADGRE3 (adhesion G protein-coupled receptor E3)
- ADGRG1 (adhesion G protein-coupled receptor G1)
- AKIRIN2-AS1
- AKR1A1 (aldo-keto reductase family 1 member A1)
- ALDH9A1 (aldehyde dehydrogenase 9 family member A1)
- ALDOA (aldolase, fructose-bisphosphate A)
- ANKRD12 (ankyrin repeat domain 12)
- APMAP (adipocyte plasma membrane associated protein)
- ARHGAP19 (Rho GTPase activating protein 19)
- ARHGAP22 (Rho GTPase activating protein 22)
- ARHGEF6 (Rac/Cdc42 guanine nucleotide exchange factor 6)
- ARID4B (AT-rich interaction domain 4B)
- ASB4 (ankyrin repeat and SOCS box containing 4)
- ATG12 (autophagy related 12)
- ATP2A3 (ATPase sarcoplasmic/endoplasmic reticulum Ca2+ transporting 3)
- ATP6V0E1 (ATPase H+ transporting V0 subunit e1)
- ATP6V1C1 (ATPase H+ transporting V1 subunit C1)
- B3GALT1 (beta-1,3-galactosyltransferase 1)
- B3GNT1
- BAHD1 (bromo adjacent homology domain containing 1)
- BLNK (B cell linker)
- BLOC1S1 (biogenesis of lysosomal organelles complex 1 subunit 1)
- BNC2 (basonuclin zinc finger protein 2)
- BSPRY (B-box and SPRY domain containing)
- CASKIN2 (CASK interacting protein 2)
- CASP10 (caspase 10)
- CCDC91 (coiled-coil domain containing 91)
- CD40 (CD40 molecule)
- CD81 (CD81 molecule)
- CD84 (CD84 molecule)
- CDH3 (cadherin 3)
- CFLAR (CASP8 and FADD like apoptosis regulator)
- CLEC1B (C-type lectin domain family 1 member B)
- CLN3 (CLN3 lysosomal/endosomal transmembrane protein, battenin)
- CNDP2 (carnosine dipeptidase 2)
- CRB1 (crumbs cell polarity complex component 1)
- CTSE (cathepsin E)
- CUL9 (cullin 9)
- CYP3A43 (cytochrome P450 family 3 subfamily A member 43)
- DBP (D-box binding PAR bZIP transcription factor)
- DDX5 (DEAD-box helicase 5)
- DEFB1 (defensin beta 1)
- DENND1C (DENN domain containing 1C)
- DHRS2 (dehydrogenase/reductase 2)
- DHX9 (DExH-box helicase 9)
- DIMT1 (DIM1 rRNA methyltransferase and ribosome maturation factor)
- DMAC2L (distal membrane arm assembly component 2 like)
- DSP (desmoplakin)
- EP300 (EP300 lysine acetyltransferase)
- EPB41L2 (erythrocyte membrane protein band 4.1 like 2)
- ERG28 (ergosterol biosynthesis 28 homolog)
- FBXO11 (F-box protein 11)
- FGFR3 (fibroblast growth factor receptor 3)
- GLRX (glutaredoxin)
- GPR161 (G protein-coupled receptor 161)
- GRM4 (glutamate metabotropic receptor 4)
- HESX1 (HESX homeobox 1)
- HNRNPDL (heterogeneous nuclear ribonucleoprotein D like)
- HOXA2 (homeobox A2)
- IER3IP1 (immediate early response 3 interacting protein 1)
- IFNA2 (interferon alpha 2)
- IFT81 (intraflagellar transport 81)
- IL1R1 (interleukin 1 receptor type 1)
- KBTBD2 (kelch repeat and BTB domain containing 2)
- KCNK15 (potassium two pore domain channel subfamily K member 15)
- KNL1 (kinetochore scaffold 1)
- LMO4 (LIM domain only 4)
- MCTP1 (multiple C2 and transmembrane domain containing 1)
- NPRL3 (NPR3 like, GATOR1 complex subunit)
- NPY (neuropeptide Y)
- NQO2 (N-ribosyldihydronicotinamide:quinone dehydrogenase 2)
- NRIP2 (nuclear receptor interacting protein 2)
- NRIP3 (nuclear receptor interacting protein 3)
- NUSAP1 (nucleolar and spindle associated protein 1)
- OPLAH (5-oxoprolinase, ATP-hydrolysing)
- PCM1 (pericentriolar material 1)
- PGGHG (protein-glucosylgalactosylhydroxylysine glucosidase)
- PPID (peptidylprolyl isomerase D)
- PRAF2 (PRA1 domain family member 2)
- PRP4K (pre-mRNA processing factor kinase PRP4K)
- PTPN13 (protein tyrosine phosphatase non-receptor type 13)
- SFN (stratifin)
- SOS2 (SOS Ras/Rho guanine nucleotide exchange factor 2)
- STAMBP (STAM binding protein)
- TCFL5 (transcription factor like 5)
- TFDP1 (transcription factor Dp-1)
- TIAM1 (TIAM Rac1 associated GEF 1)
- TRAPPC6A (trafficking protein particle complex subunit 6A)
- XK (X-linked Kx blood group antigen, Kell and VPS13A binding protein)
- ZC2HC1C (zinc finger C2HC-type containing 1C)
- ZNF768 (zinc finger protein 768)
- ZNHIT6 (zinc finger HIT-type containing 6)
- ZSCAN18 (zinc finger and SCAN domain containing 18)
- ZSCAN2 (zinc finger and SCAN domain containing 2)
